Organism: Homo sapiens
Source: Harmonizome dataset LINCS L1000 CMAP Signatures of Differentially Expressed Genes for Small Molecules
Set type: small molecule perturbation
Association: gene-small molecule associations by differential expression of gene following small molecule perturbation
Measurement: gene expression by L1000 assay

Increased expression (39):
1060P11.3, ALDOA, AP1S1, BEX1, CCL2, CRYBG1, DDAH1, DDX3Y, EIF1AY, FCN1, GRB14, HPRT1, MAL, MBNL2, MPO, MTF2, NDRG2, NEFL, NETO2, NREP, P3H2, PHGDH, PLSCR3, PXMP2, RPS4Y1,
S100A11, SFN, SKIC8, SLC25A14, SLC47A1, SLC7A1, SYNE3, TBC1D4, TBC1D9, TCFL5, TFAP2A, TSPAN7, VCAN, VSNL1

Decreased expression (47):
ABCG1, APOE, BACE2, CCN2, CGA, CLEC2B, COL15A1, COL3A1, CRELD2, EFNB2, EGR3, EPHA3, FBXL12, FXYD3, FZD5, FZD6, GALNT2, GATA6, HSP90B1, HSPA6, IFI27, IGFBP5, IRS2, MAF, MAFF,
MAGEA3, MANF, MFAP5, MTSS1, MUC4, NT5E, PEG3, PTGIS, RFNG, S100P, SERPINE1, SHB, SLC2A10, SOCS2, SPON1, SQSTM1, TMC5, TMEM158, TSC22D1, VEGFA, WT1, XIST

Set: BRD-K44227013_ponatinib_MCF7_24_h_1.11_um
